Organism: Homo sapiens
Source: Harmonizome dataset Carcinogenome Chemical Perturbation Carcinogenicity Signatures
Set type: small molecule perturbation
Association: gene-small molecule perturbation associations by differential expression of gene following small molecule perturbation
Measurement: gene expression by L1000 assay

Increased expression (4):
ST6GALNAC2, PPARG, ZNF274, ZFP36

Decreased expression (5):
- PSMD10 (proteasome 26S subunit, non-ATPase 10)
- SLC5A6 (solute carrier family 5 member 6)
- PPP2R5E (protein phosphatase 2 regulatory subunit B'epsilon)
- H2AZ2 (H2A.Z variant histone 2)
- STAT1 (signal transducer and activator of transcription 1)

Gene set: CRCGN015_HEPG2_48H:M09
norethynodrel 11.14 um perturbation at 48 h in HEPG2 (Carcinogenome)
